Fluvoxamine_COLO 205
Homo sapiens, Harmonizome dataset Tahoe Therapeutics Tahoe 100M Perturbation Atlas

Fluvoxamine perturbation in COLO 205 cell line (Tahoe Therapeutics)

Set type: drug perturbation
Association: gene-drug perturbation associations by differential expression of gene following drug perturbation
Measurement: gene expression by RNA-seq

Increased expression (100):
- NDRG1 (N-myc downstream regulated 1)
- DNAJC15 (DnaJ heat shock protein family (Hsp40) member C15)
- ARHGAP26 (Rho GTPase activating protein 26)
- GNPDA1 (glucosamine-6-phosphate deaminase 1)
- BTBD9 (BTB domain containing 9)
- MLPH (melanophilin)
- TRIO (trio Rho guanine nucleotide exchange factor)
- SMAD3 (SMAD family member 3)
- N4BP2L2 (NEDD4 binding protein 2 like 2)
- ARHGEF10L (Rho guanine nucleotide exchange factor 10 like)
- FAT1 (FAT atypical cadherin 1)
- PRKCA (protein kinase C alpha)
- RAD51B (RAD51 paralog B)
- KIF16B (kinesin family member 16B)
- PRELID2 (PRELI domain containing 2)
- SORBS1 (sorbin and SH3 domain containing 1)
- FNDC3B (fibronectin type III domain containing 3B)
- STS (steroid sulfatase)
- IGF1R (insulin like growth factor 1 receptor)
- DSCAML1 (DS cell adhesion molecule like 1)
- CYP3A5 (cytochrome P450 family 3 subfamily A member 5)
- ATP2C2 (ATPase secretory pathway Ca2+ transporting 2)
- CMIP (c-Maf inducing protein)
- MSI2 (musashi RNA binding protein 2)
- MYH9 (myosin heavy chain 9)
- AFF1 (ALF transcription elongation factor 1)
- ABHD2 (abhydrolase domain containing 2, acylglycerol lipase)
- CTNND1 (catenin delta 1)
- MGAT5 (alpha-1,6-mannosylglycoprotein 6-beta-N-acetylglucosaminyltransferase)
- ATXN1 (ataxin 1)
- PADI1 (peptidyl arginine deiminase 1)
- LRCH1 (leucine rich repeats and calponin homology domain containing 1)
- SLC2A1 (solute carrier family 2 member 1)
- SH3PXD2A (SH3 and PX domains 2A)
- UTY (ubiquitously transcribed tetratricopeptide repeat containing, Y-linked)
- GBE1 (1,4-alpha-glucan branching enzyme 1)
- UBAC2 (UBA domain containing 2)
- STK39 (serine/threonine kinase 39)
- PFKP (phosphofructokinase, platelet)
- PFKFB3 (6-phosphofructo-2-kinase/fructose-2,6-biphosphatase 3)
- NCOR2 (nuclear receptor corepressor 2)
- PTK2 (protein tyrosine kinase 2)
- TBC1D22A (TBC1 domain family member 22A)
- OARD1 (O-acyl-ADP-ribose deacylase 1)
- CHST11 (carbohydrate sulfotransferase 11)
- ESYT2 (extended synaptotagmin 2)
- ZBTB20 (zinc finger and BTB domain containing 20)
- SAMD12 (sterile alpha motif domain containing 12)
- VMP1 (vacuole membrane protein 1)
- HDAC4 (histone deacetylase 4)
- LPP (LIM domain containing preferred translocation partner in lipoma)
- SRRM2 (serine/arginine repetitive matrix 2)
- PHF3 (PHD finger protein 3)
- KDM4C (lysine demethylase 4C)
- SYNE2 (spectrin repeat containing nuclear envelope protein 2)
- PACSIN2 (protein kinase C and casein kinase substrate in neurons 2)
- MYO10 (myosin X)
- DSCAM (DS cell adhesion molecule)
- HUWE1 (HECT, UBA and WWE domain containing E3 ubiquitin protein ligase 1)
- SHB (SH2 domain containing adaptor protein B)
- ARGLU1 (arginine and glutamate rich 1)
- STYXL2 (serine/threonine/tyrosine interacting like 2)
- NPSR1 (neuropeptide S receptor 1)
- CHST15 (carbohydrate sulfotransferase 15)
- QSOX1 (quiescin sulfhydryl oxidase 1)
- VEGFA (vascular endothelial growth factor A)
- AKAP13 (A-kinase anchoring protein 13)
- SCARB1 (scavenger receptor class B member 1)
- ASPH (aspartate beta-hydroxylase)
- RNF213 (ring finger protein 213)
- MAML2 (mastermind like transcriptional coactivator 2)
- BACE2 (beta-secretase 2)
- CLMN (calmin)
- EPB41L1 (erythrocyte membrane protein band 4.1 like 1)
- EGLN3 (egl-9 family hypoxia inducible factor 3)
- BICRAL (BICRA like chromatin remodeling complex associated protein)
- CSTPP1 (centriolar satellite-associated tubulin polyglutamylase complex regulator 1)
- MINK1 (misshapen like kinase 1)
- EPSTI1 (epithelial stromal interaction 1)
- NCKAP5 (NCK associated protein 5)
- OGT (O-linked N-acetylglucosamine (GlcNAc) transferase)
- GRK3 (G protein-coupled receptor kinase 3)
- AGAP1 (ArfGAP with GTPase domain, ankyrin repeat and PH domain 1)
- PRKCE (protein kinase C epsilon)
- DNM2 (dynamin 2)
- TBL1XR1 (TBL1X/Y related 1)
- TJP2 (tight junction protein 2)
- ALPK1 (alpha kinase 1)
- PCK1 (phosphoenolpyruvate carboxykinase 1)
- INTS6 (integrator complex subunit 6)
- ABTB2 (ankyrin repeat and BTB domain containing 2)
- ARHGEF7 (Rho guanine nucleotide exchange factor 7)
- FNIP1 (folliculin interacting protein 1)
- CCDC146 (coiled-coil domain containing 146)
- GMDS (GDP-mannose 4,6-dehydratase)
- TNIK (TRAF2 and NCK interacting kinase)
- KDM6A (lysine demethylase 6A)
- CORIN (corin, serine peptidase)
- ZNF638 (zinc finger protein 638)
- YEATS2 (YEATS domain containing 2)

Decreased expression (100):
TPT1 HSP90B1 B2M HSPA5 GAPDH STAT1 HLA-B LCN2 RPS6 PTMA PERP PABPC1 SQSTM1 CANX EIF1 IRF1 LMO7 RPLP1 PDIA3 RPL35A IFI6 ANXA2 FTL TNFRSF10B NAMPT
ATP1B1 RPL34 PARP14 FTH1 RPS8 RRBP1 H1-0 DSTN DNAJC3 RPL23 SP100 SLC12A2 ARL6IP1 GFPT1 HLA-E JUN EGR1 CCNL1 P4HB ANKHD1 RPL12 TMSB10 EZR RPL11 RPS24
RPL19 MYO1E RPLP0 IRS2 TOP2A EPCAM S100A10 NUCKS1 RAD21 VCL IFI27 HLA-C KLF6 UBE2D3 RAB11FIP1 UBC HM13 LOC102724023 CXCL8 MORF4L2 TMEM87A NFKBIZ RPL26 AREG PLSCR1
POLR2A RUNX1 MX2 EPS8 UGDH GNAS S100A6 XRN1 GCC2 TAX1BP1 SPDYA COPB1 RAB7A CALR NCOA7 CALU NT5C3A RPS19 HMGB1 LDHA AGR2 MACC1 VDAC1 HSP90AA1 SEC31A
